Organism: Homo sapiens
Source: Harmonizome dataset CM4AI KOLF21J CRISPRi Gene Perturbation Atlas
Set type: gene perturbation
Association: gene-gene perturbation associations by differential expression of gene A following perturbation of gene B
Measurement: gene expression by RNA-seq

Increased expression (210):
CDH17, TMPRSS5, RGS8, PDE6C, DAW1, TMEM132D, NAT16, APOH, CIITA, ITGB3, FGFBP2, PTPN22, DNASE2B, ALLC, SMPD1, TMEM255A, IL5RA, DUSP13B, LOC124906010, CTXND1, TSPAN16, SIRPB1, UBA7, CYP4F12, TNFSF15,
POSTN, CCL3L3, GJB1, PAX4, MUC5B, GABRA6, LRG1, UCP1, CD300LB, CELA1, MAGED4, LILRB3, ERAP2, SMCO3, SPDEF, MEIG1, CD22, PITX1, PITX3, DDX53, TNFSF9, HBZ, KRT78, MPO, PRDM13,
CLEC14A, HMX3, CRYAA, CHRNB3, AMPD1, PCDHB1, XKR3, SPMAP1, OR52E4, FAM107A, CDKL3, LTK, ABCB11, PNPLA1, OR1C1, NEURL3, OR56B2, SPATA31H1, EXOC1L, FAM240A, GSG1L2, BNIP5, SPEM1, PKD2L1, SAA2,
MYOC, NDRG1, PLEK, NKAPL, ASB15, SIGLECL1, RXFP2, SERPINA11, PCDHB4, P2RY8, SYCP1, SLC45A2, TFEC, DSG1, PCDHB11, PCDHA1, PCDHA2, RAB44, SLC22A11, SPMIP1, HLA-DQB2, EPGN, P2RX6, TEX19, LMOD2,
TMEM139, TRIM50, APOC2, NPHS2, GSDMA, MKRN3, GLOD5, AQP6, ZNRF4, EDN3, C16orf78, MRLN, BRDT, KLK4, SPATA9, RIIAD1, CLEC18B, CNR1, IL24, PLA2G2C, SERPINB3, NXF2B, DCT, CTRB1, LHX2,
GPR61, CLEC9A, ANKRD55, OR2V2, ITGB7, C8A, CHIT1, ARHGAP20, FCAR, C9orf57, MC5R, GREM1, PRRX1, NUTM2F, POU3F3, TGM1, GH2, TMPRSS12, CHRM4, PATE2, TUBAL3, LRRC38, PRSS57, ASCL2, C5orf46,
ANKRD62, VAX2, MORC1, RSAD2, AKR1B15, KIF1C-AS1, FUCA2, ZDHHC23, OPLAH, TAPT1, DKK2, DUS4L, SPMIP8, SLC13A3, ADAMTSL1, LEMD3, BRSK2, MAN2A1, SYCE2, IDH3B, ITPKC, MRRF, CAV3, ARF1, CDH20,
NEDD4, ZNF770, DCTN3, ELAPOR1, TIAL1, CHAF1A, AGT, LRRK2, DCAKD, CHRAC1, CFAP45, NYX, GRAMD2A, ORMDL2, ILKAP, EPHA8, PIMREG, ENY2, BCLAF3, UHRF2, GPATCH1, EED, SLC47A1, NIBAN1, NPR1,
MCM4, MRPS18C, BEST4, SBNO1, FN3K, TTLL3, CAMK2N2, NR2F6, RANBP6, VPS13C

Decreased expression (101):
- SGCG (sarcoglycan gamma)
- EPN3 (epsin 3)
- CD200R1 (CD200 receptor 1)
- MFNG (MFNG O-fucosylpeptide 3-beta-N-acetylglucosaminyltransferase)
- RHOJ (ras homolog family member J)
- PCDHA6 (protocadherin alpha 6)
- ICAM4 (intercellular adhesion molecule 4 (Landsteiner-Wiener blood group))
- ARL14EPL (ARF like GTPase 14 effector protein like)
- ANKRD2 (ankyrin repeat domain 2)
- FCRL5 (Fc receptor like 5)
- AMER2 (APC membrane recruitment protein 2)
- ACKR3 (atypical chemokine receptor 3)
- TWIST1 (twist family bHLH transcription factor 1)
- SLC23A1 (solute carrier family 23 member 1)
- SLC16A11 (solute carrier family 16 member 11)
- LRRC10B (leucine rich repeat containing 10B)
- SIX6 (SIX homeobox 6)
- NTRK2 (neurotrophic receptor tyrosine kinase 2)
- USH1G (USH1 protein network component sans)
- MYO1G (myosin IG)
- ACTL8 (actin like 8)
- CHRNA10 (cholinergic receptor nicotinic alpha 10 subunit)
- ALDH8A1 (aldehyde dehydrogenase 8 family member A1)
- LEP (leptin)
- FCGR2A (Fc gamma receptor IIa)
- SCIMP (SLP adaptor and CSK interacting membrane protein)
- ACVRL1 (activin A receptor like type 1)
- TBXA2R (thromboxane A2 receptor)
- KLHL41 (kelch like family member 41)
- MAP3K4-AS1 (MAP3K4 antisense RNA 1)
- KCNA6 (potassium voltage-gated channel subfamily A member 6)
- SOWAHD (sosondowah ankyrin repeat domain family member D)
- SPDYC (speedy/RINGO cell cycle regulator family member C)
- CCDC175 (coiled-coil domain containing 175)
- KLRF1 (killer cell lectin like receptor F1)
- ADAM2 (ADAM metallopeptidase domain 2)
- ZNF20 (zinc finger protein 20)
- CASP10 (caspase 10)
- PPP4R2 (protein phosphatase 4 regulatory subunit 2)
- MPG (N-methylpurine DNA glycosylase)
- SNRPD2 (small nuclear ribonucleoprotein D2 polypeptide)
- IFT56 (intraflagellar transport 56)
- EIF3D (eukaryotic translation initiation factor 3 subunit D)
- CASP2 (caspase 2)
- ATP6V1B2 (ATPase H+ transporting V1 subunit B2)
- SYT4 (synaptotagmin 4)
- GCNT2 (glucosaminyl (N-acetyl) transferase 2 (I blood group))
- TTC21B (tetratricopeptide repeat domain 21B)
- STN1 (STN1 subunit of CST complex)
- ZNF525 (zinc finger protein 525)
- CAP2 (cyclase associated actin cytoskeleton regulatory protein 2)
- MAOB (monoamine oxidase B)
- GATM (glycine amidinotransferase)
- MX1 (MX dynamin like GTPase 1)
- SULT6B1 (sulfotransferase family 6B member 1)
- MESP2 (mesoderm posterior bHLH transcription factor 2)
- RHPN1 (rhophilin Rho GTPase binding protein 1)
- H2AC4 (H2A clustered histone 4)
- NPSR1 (neuropeptide S receptor 1)
- HUNK (hormonally up-regulated Neu-associated kinase)
- C11orf86 (chromosome 11 open reading frame 86)
- SUN2 (Sad1 and UNC84 domain containing 2)
- CDO1 (cysteine dioxygenase type 1)
- SCARF1 (scavenger receptor class F member 1)
- GSTM3 (glutathione S-transferase mu 3)
- CYREN (cell cycle regulator of NHEJ)
- MID2 (midline 2)
- F3 (coagulation factor III, tissue factor)
- TOPORS (TOP1 binding arginine/serine rich protein, E3 ubiquitin ligase)
- MTCP1 (mature T cell proliferation 1)
- GOLGA6L7 (golgin A6 family like 7)
- MGLL (monoglyceride lipase)
- RAD21L1 (RAD21 cohesin complex component like 1)
- RECK (reversion inducing cysteine rich protein with kazal motifs)
- TMC2 (transmembrane channel like 2)
- BAHD1 (bromo adjacent homology domain containing 1)
- KCNK12 (potassium two pore domain channel subfamily K member 12)
- PIP5K1B (phosphatidylinositol-4-phosphate 5-kinase type 1 beta)
- PKN3 (protein kinase N3)
- CSF2RA (colony stimulating factor 2 receptor subunit alpha)
- POGLUT1 (protein O-glucosyltransferase 1)
- TSTD1 (thiosulfate sulfurtransferase like domain containing 1)
- ZNF239 (zinc finger protein 239)
- XXYLT1 (xyloside xylosyltransferase 1)
- PRKAA1 (protein kinase AMP-activated catalytic subunit alpha 1)
- MRPS24 (mitochondrial ribosomal protein S24)
- S100A16 (S100 calcium binding protein A16)
- CP (ceruloplasmin)
- PRKCI (protein kinase C iota)
- HLA-DOA (major histocompatibility complex, class II, DO alpha)
- ERBIN (erbb2 interacting protein)
- AURKA (aurora kinase A)
- ADH4 (alcohol dehydrogenase 4 (class II), pi polypeptide)
- LRP4 (LDL receptor related protein 4)
- TRIM62 (tripartite motif containing 62)
- SNX22 (sorting nexin 22)
- PPFIA2 (PPFI scaffold protein A2)
- CCSAP (centriole, cilia and spindle associated protein)
- MADCAM1 (mucosal vascular addressin cell adhesion molecule 1)
- NUDT4B (nudix hydrolase 4B)
- SPMIP4 (sperm microtubule inner protein 4)

Gene list: QPCTL
glutaminyl-peptide cyclotransferase-like.  (NCBI Entrez Gene Database, 54814)
